Set: HMGB3
Species: Homo sapiens
Database: Harmonizome dataset CM4AI KOLF21J CRISPRi Gene Perturbation Atlas
Description: high mobility group box 3. This gene encodes a member of a family of proteins containing one or more high mobility group DNA-binding motifs. The encoded protein plays an important role in maintaining stem cell populations, and may be aberrantly expressed in tumor cells. A mutation in this gene was associated with microphthalmia, syndromic 13. There are numerous pseudogenes of this gene on multiple chromosomes. Alternative splicing results in multiple transcript variants. [provided by RefSeq, Jul 2014] (NCBI Entrez Gene Database, 3149)
Set type: gene perturbation
Association: gene-gene perturbation associations by differential expression of gene A following perturbation of gene B
Measurement: gene expression by RNA-seq

Increased expression (260):
WEE2, FOXA2, DCBLD2, HORMAD1, IQCJ, CYP4A11, PDZD9, APLN, VSTM2A, DMRTC1B, OLIG1, UCN2, PRICKLE4, CELF6, CELF3, NTRK2, PLVAP, FOXQ1, CD96, ALB, FGF21, SLC6A4, USP26, ENTHD1, FCGR1A,
HEATR9, EFNA1, GABRA6, GPR21, RGPD3, UMODL1, KCNE4, NEUROG3, CX3CR1, CCDC38, OC90, MUC20, CRYGN, KRT77, ASGR2, TNS4, MS4A15, TDRD9, GPR22, TAL2, PECAM1, CA1, ARSA, BIRC3, NOTUM,
TNFRSF9, PTGER1, GNAT2, GNAT3, SPX, DRC5, TAF9B, CYP2C9, TFF2, SMPX, TNFSF8, BDKRB1, FCMR, GPR37L1, ARMCX5-GPRASP2, F5, OSTN, STX11, SPI1, RAG1, ZNF593OS, C20orf204, SMIM31, SERTM2, MINDY4B,
IHO1, CENPVL3, PLAAT2, VSIR, IRAG2, OTOF, UGT2A1, WNT9B, NPIPB8, MSX1, BBS5, DAO, CCR6, ERVFRD-1, ARL5C, OASL, PCDHA7, SECTM1, ATP13A5, CYP26C1, MSX2, NPIPB9, ZNF575, GDF9, SHC4,
TACR2, S100G, GJD2, RASAL3, TBX5, APOBEC4, GZMM, NHLRC1, IL4, TBX20, CMTM2, C11orf97, ARR3, OR9A4, TAS2R50, KLHL41, WFDC1, HPX, SULT2A1, HKDC1, ALDH3B2, RANBP3L, IFITM5, TESPA1, KCNA6,
FEZF2, GBA3, PCDHGB4, PDCL2, NPPA, FNDC1, LRRC43, KRTAP5-10, OLR1, EREG, TRIM55, OXGR1, MUC13, MROH7, TEKT2, GPR65, MOS, QRFP, LY6G6D, TYR, POU4F1, PCDHAC1, ADAM18, PPP1R27, EOMES,
SLC36A2, GOLGA8J, TMEM31, ITGB3, CHI3L2, RGCC, P2RX2, FBXO47, FSHR, UTS2R, UTS2B, EPHA10, PTPN20, PRR33, CEL, FGR, GOLGA8R, GNG8, FZD1, PIK3C2G, CCDC87, PXT1, FGF18, PITX2, OR56B1,
OR14A16, AQP1, TRPM2, PITX3, C4BPA, NNMT, LYZL1, IL33, ASAH2, FAM9C, CD8B, MPP4, MYL4, LOC105378220, OR13A1, POPDC2, ASCL1, TMEM52B, EPX, CACNG3, PLGLB2, SERPINC1, STEAP4, CHP2, LMNTD2,
SPACA9, PARD6A, TMEM221, ID3, CCNA1, SLC71A1, BMX, IGF2BP1, EMC4, H2AX, CCDC191, CCDC138, INPP4B, SAMTOR, CKLF, HTR1E, RMC1, SLC7A8, ATOSA, PCMTD1, KIAA1191, GPHRA, NWD2, SLC5A4, TMEM139,
KCNIP2, ARHGAP30, ZNF597, RGPD6, PCOLCE, CORIN, KLHL31, ARMC12, P2RX7, MINPP1, MRPL20, PSIP1, PIWIL4, PPP2CA, ZNF263, CATSPERB, HIP1R, SYDE2, TRAPPC14, DNAAF9, JRK, TRIOBP, WRNIP1, MYRIP, CEP95,
MRPL58, ZNF678, UQCRC2, ARG2, LYSMD3, CCNB1IP1, ECM2, OSGIN2, GAA, HMGN2

Decreased expression (114):
- ALDH8A1 (aldehyde dehydrogenase 8 family member A1)
- NPIPB15 (nuclear pore complex interacting protein family member B15)
- EBF2 (EBF transcription factor 2)
- EPHX4 (epoxide hydrolase 4)
- CLIC2 (CLIC family member 2)
- TMEM191C (transmembrane protein 191C)
- UNC13C (unc-13 homolog C)
- TMEM229A (transmembrane protein 229A)
- TSGA10IP (testis specific 10 interacting protein)
- TMEM233 (transmembrane protein 233)
- OXTR (oxytocin receptor)
- TDRD6 (tudor domain containing 6)
- ANXA2R (annexin A2 receptor)
- AIPL1 (AIP like 1 HSP90 co-chaperone)
- GMNC (geminin coiled-coil domain containing)
- MEIKIN (meiotic kinetochore factor)
- FABP12 (fatty acid binding protein 12)
- CMPK2 (cytidine/uridine monophosphate kinase 2)
- ANKRD33 (ankyrin repeat domain 33)
- RUFY4 (RUN and FYVE domain containing 4)
- TTLL2 (tubulin tyrosine ligase like 2)
- NPNT (nephronectin)
- BAIAP2L2 (BAR/IMD domain containing adaptor protein 2 like 2)
- EPHA5 (EPH receptor A5)
- TEX46 (testis expressed 46)
- SERPINI2 (serpin family I member 2)
- GREP1 (glycine rich extracellular protein 1)
- FIMP1 (fertilization-influencing membrane protein 1)
- SCNN1G (sodium channel epithelial 1 subunit gamma)
- LGALS9 (galectin 9)
- TMEM278 (transmembrane protein 278)
- SVOP (SV2 related protein)
- GIPR (gastric inhibitory polypeptide receptor)
- APBB3 (amyloid beta precursor protein binding family B member 3)
- CRHR1 (corticotropin releasing hormone receptor 1)
- THBD (thrombomodulin)
- ANKMY1 (ankyrin repeat and MYND domain containing 1)
- IGFLR1 (IGF like family receptor 1)
- SPINDOC (spindlin interactor and repressor of chromatin binding)
- TMEM60 (transmembrane protein 60)
- GNB3 (G protein subunit beta 3)
- FARS2 (phenylalanyl-tRNA synthetase 2, mitochondrial)
- NFIX (nuclear factor I X)
- NR1D1 (nuclear receptor subfamily 1 group D member 1)
- RPS21-DT (RPS21 divergent transcript)
- BHLHE41 (basic helix-loop-helix family member e41)
- CHKA (choline kinase alpha)
- RAB26 (RAB26, member RAS oncogene family)
- TASOR (transcription activation suppressor)
- PSMD2 (proteasome 26S subunit ubiquitin receptor, non-ATPase 2)
- TAF2 (TATA-box binding protein associated factor 2)
- XPO4 (exportin 4)
- MARCHF2 (membrane associated ring-CH-type finger 2)
- RAMP1 (receptor activity modifying protein 1)
- LAMA4 (laminin subunit alpha 4)
- PHLPP2 (PH domain and leucine rich repeat protein phosphatase 2)
- ATP8B2 (ATPase phospholipid transporting 8B2)
- DMD (dystrophin)
- ACO1 (aconitase 1)
- HSD17B6 (hydroxysteroid 17-beta dehydrogenase 6)
- FBXO30 (F-box protein 30)
- NRP1 (neuropilin 1)
- RAPGEF1 (Rap guanine nucleotide exchange factor 1)
- KTI12 (KTI12 chromatin associated homolog)
- INKA2 (inka box actin regulator 2)
- TAC3 (tachykinin precursor 3)
- SINHCAF (SIN3-HDAC complex associated factor)
- CDHR4 (cadherin related family member 4)
- CYTIP (cytohesin 1 interacting protein)
- MAMSTR (MEF2 activating motif and SAP domain containing transcriptional regulator)
- MLIP (muscular LMNA interacting protein)
- TEX11 (testis expressed 11)
- B9D2 (B9 domain containing 2)
- PRPH2 (peripherin 2)
- SERF1B (small EDRK-rich factor 1B)
- ECE2 (endothelin converting enzyme 2)
- TLN1 (talin 1)
- DIAPH3 (diaphanous related formin 3)
- CCAR1 (cell division cycle and apoptosis regulator 1)
- CRYBG1 (crystallin beta-gamma domain containing 1)
- HMGB3 (high mobility group box 3)
- SNX11 (sorting nexin 11)
- MEGF8 (multiple EGF like domains 8)
- BEST4 (bestrophin 4)
- PKD1L3 (polycystin 1 like 3, transient receptor potential channel interacting)
- RASSF5 (Ras association domain family member 5)
- PLAAT5 (phospholipase A and acyltransferase 5)
- ADAMTS16 (ADAM metallopeptidase with thrombospondin type 1 motif 16)
- HIRA (histone cell cycle regulator)
- FLOT2 (flotillin 2)
- SKIDA1 (SKI/DACH domain containing 1)
- FBXL16 (F-box and leucine rich repeat protein 16)
- KMT2C (lysine methyltransferase 2C)
- NT5C2 (5'-nucleotidase, cytosolic II)
- GPC3 (glypican 3)
- PEX2 (peroxisomal biogenesis factor 2)
- PIGG (phosphatidylinositol glycan anchor biosynthesis class G (EMM blood group))
- ARLN (allregulin)
- AAR2 (AAR2 splicing factor)
- TMSB10 (thymosin beta 10)
- BMERB1 (bMERB domain containing 1)
- INTS6L (integrator complex subunit 6 like)
- TMOD1 (tropomodulin 1)
- H2BC8 (H2B clustered histone 8)
- TRPM6 (transient receptor potential cation channel subfamily M member 6)
- LRP1 (LDL receptor related protein 1)
- IFT122 (intraflagellar transport 122)
- MAP3K5 (mitogen-activated protein kinase kinase kinase 5)
- PGD (phosphogluconate dehydrogenase)
- UBXN6 (UBX domain protein 6)
- PKNOX2 (PBX/knotted 1 homeobox 2)
- HILPDA (hypoxia inducible lipid droplet associated)
- NPRL3 (NPR3 like, GATOR1 complex subunit)
- CTNNB1 (catenin beta 1)
